Set: Striatum Older Drd1-Trap Cp73 GSE141203 1
Species: Mus musculus
Database: Enrichr library RNAseq Automatic GEO Signatures Mouse
Study: GSE141203
Set type: genes differentially expressed between conditions of a GEO RNA-seq study

Up-regulated or higher (250):
Abcc5, Acbd5, Actn2, Actr3, Acvr1c, Agtpbp1, Ahcyl1, Ahnak, Akap8, Akirin1, Alkbh8, Angel2, Ankrd10, Ano3, Anxa6, Ap3b1, Appl2, Arg2, Arhgef4, Arl1, Armc1, Armc10, Arnt, Arpp21, Atp2b1,
Atp6v1h, B230219D22Rik, Bccip, Bmper, Brwd1, Bub3, C3, Cacnb4, Calcoco1, Camk2n1, Camk4, Ccdc146, Ccdc88c, Ccdc92b, Ccnd2, Cdc42bpa, Cdh9, Cdk19, Cep126, Cep57, Cep63, Cgnl1, Chka, Chmp3, Chtop,
Chuk, Clspn, Cnr1, Cnst, Cntln, Coch, CR974586.6, Crlf3, Ctnna1, Cttnbp2, Cul1, Cul3, Cyld, D5Ertd579e, Dach1, Dbpht2, Ddit4l, Ddx5, Diras2, Dpp8, Drc12, E230025N22Rik, Eif4e3, Eml5, Entpd1,
Hlf, Eps8l3, Erln, Etnk1, Fam13b, Fam168b, Fbh1, Fbxl5, Flna, Fnbp1l, Foxp1, Gabpb2, Gli3, Glud1, Gm11841, Gm15681, Gm16580, GM28048, Gm29609, Gm4660, Golga4, Gpr139, Gpr155, Gps2, Gripap1,
Gsk3b, Hace1, Hdac2, Higd1a, Hnrnpdl, Hnrnpr, Hras, Hs6st3, Ido1, Ier5, Ift88, Igip, Ikzf1, Inka2, Itga9, Itpr1, Ivns1abp, Jcad, Kcnab1, Kcnk2, Klhl1, Klhl2, Lratd2, Lrp13, Lrrc10b,
Lrrk2, Fez1, Lzts3, Map3k20, Map4k3, Mbtps1, Metap2, Mmab, Mmachc, Mme, Morf4l2, Mplkip, Mpp7, Mrps35, Msl1, Mtcl1, Mtx3, Myh10, Myo1h, Myt1l, Nap1l5, Narf, Nck1, Nckap1, Ndufaf4,
Nemp1, Nexn, Nin, Nol10, Nrgn, Nudt9, Oaz2, Onecut2, Osbpl1a, Pagr1a, Pals2, Paxbp1, Pcmtd2, Pde10a, Pip4k2a, Pitpnc1, Pja2, Plcb1, Pld5, Pmm2, Ppm1a, Ppm1b, Ppm1k, Ppp2r2d, Ppp3ca,
Ppp4r4, Prkcb, Prkcd, Prkd1, Ramac, Rasd2, Rasgef1b, Rasgrp2, Rassf3, Rbm12b1, Rbms1, Reln, Rgs4, Rgs9, Rmnd5a, Robo2, Rora, Rps12l1, Rps7-ps3, Rragd, Ryr3, Saa3, Scn4b, Scnn1a, Scrn1,
Sec14l3, Sec62, Skap2, Skil, Slc8a3, Slc9a2, Smurf2, Sntb2, Spata18, Spop, Srek1, Srsf11, Ssx2ip, Strap, Strn, Stx16, Sucla2, Syndig1l, Synpo2, Tbc1d8, Tef, Thbs4, Tia1, Timm29, Tprkb,
Traip, Trank1, Tsnax, Tut7, Ubxn2b, Uri1, Usp31, Usp47, Utp6, Vps33a, Vrk1, Wipf3, Xiap, Ywhaz, Zbtb10, Zbtb18, Zbtb7a, Zcchc24, Zeb1, Zfp106, Zfp280d, Zfp445, Zfp781b, Zhx1, Zmynd11

Down-regulated or lower (250):
Slc35f1, Oprm1, Lrp1, Kcnh1, Atp6v1g2, Plxna1, Plppr2, Srrm2, Ccdc92, Dlk1, Klf5, Lmo4, Rtn1, Slc6a1, Gm12895, Cdh2, Thy1, Ptprs, Atp6-ps, Phlda1, Foxp2, Celf3, Sez6l, Cbfa2t3, Atg9a,
Sulf1, Slitrk1, Gm8093, Fosl2, Dlgap2, Pigt, Gm28036, Pitpnm2, Zbtb20, Mllt11, Gabrb3, Rasal1, Gm7340, Atp6v0b, Olfm3, Rpl31-ps8, Fasn, Abcg4, Stk24, Gm5641, Tecr, Slc25a22, Chchd10, Cartpt, H4c4,
Vsnl1, Ppia, Kirrel1, Hsbp1, Pcdh1, B4galnt1, Npy, Atp1a1, Slc2a1, Fat1, Strip2, Csgalnact1, Pfn1, Marcks, mt-Co1, Rpl10a-ps1, Emd, Scg2, Necab3, Hpcal4, Rab3a, Arhgap1, Kif21b, Htr2c, Rpl37a,
Slc16a2, Syp, Coxfa4, Mblac2, Hcn1, Myo16, Tenm3, Gng3, Adissp, Emc10, Leng8, Itfg1, Psap, Mest, Cplx1, Plpp6, Pianp, Stac2, Xkr4, Atp2b4, Slc9a1, Irs2, Cox7a2, Atp6ap1, Rnasek,
Islr2, Gm12896, Ncam1, Copg2, Sv2c, Gm7336, Tuba1a, Stard5, mt-Nd1, Nrsn2, Lars2, Pigs, Adgrg1, Cacng7, mt-Cytb, Mtss2, Prrc2a, Pcdh10, Cx3cl1, Slc35a4, Syt5, Mdh2, Camk2a, Tsc22d2, Atp6v1a,
Ca12, Lrrn3, Btbd3, GM42742, Pea15a, Trp53i11, GM15662, Rtn3, Ubc, Gba1, Mapre3, Mtrnr2l7, Sst, Kcnc1, Dctn4, Atad1, Gm21093, Rac1, Vamp2, Shank1, Tenm1, Rab3b, Smarca5, Peg10, Cckbr,
Nrp2, Rpl10a, Hapln4, Cox8a, Tnr, Ube2v1, Gda, Gm12671, Ndst4, Cck, mt-Nd4l, Omg, Plxna4, Atp6v0c, Ptprg, Dact3, Olfm1, Kif1a, Sez6, Gm10123, mt-Co3, Rps15, Crym, H2ax, Gm10359,
Faim2, Ppp1r2, Elfn2, Mt1, RP23-402O17.1, Rgs17, mt-Nd5, Gm10233, Bmyc, Eif4ebp2, Mrtfb, Chrna4, Wfs1, Nsmf, Arl4a, Ipcef1, Cpne6, mt-Co2, Pcdhgc5, Tnfrsf21, Gaa, St3gal1, Tenm4, Sorcs3, Ywhaq,
Rplp1, Nkain2, Gabbr2, Rpl10, Timp2, Snrpa, Cdh4, Cfap20dc, Lin7a, Nnat, Chn2, Cntnap5a, Mbp, Rab5c, Hrh3, Slc6a17, Xylt1, Nrsn1, Map1b, Ptprn, Rab1b, Tonsl, Arhgap32, Stra6, Slc22a17,
Efhd2, Git1, Rps27, Slit2, Fry, mt-Nd4, Ext2, Oprk1, Drd3, Pclo, Rpl41, Xpr1, Hivep3, Celsr2, Adra1a, Gabra5, Arhgap6, Pdyn, Wdfy3, Gse1, Plxna2, Dbi, CR974586.2, Shank2, Ide
